Organism: Homo sapiens
Source: CM4AI KOLF21J CRISPRi Gene Perturbation Atlas, Harmonizome

Up-regulated genes (594):
ABCA4, ABCC11, ABHD15, ABHD18, ABI1, ACOT4, ADAM11, ADAM20, ADAMTS6, ADAMTS9, ADGRA1, AFF3, AFF4, AKR1D1, ALCAM, AMH, AMIGO2, ANGPTL7, ANK3, ANKRA2, ANKRD20A1, ANKRD61, ANXA2, APOA2, AQP7,
ARHGAP10, ARHGAP24, ARHGDIB, ARL13B, ARL4C, ASAP2, ASPH, ATG4A, ATP11B, ATP1A4, ATP2B1, ATP6V0D2, ATP8B4, ATRNL1, B3GAT1, BACH1, BAHCC1, BBS9, BCAS1, BCDIN3D, BCL6B, BFSP2, BHLHA9, BLMH, BMPR2,
BRDT, BTNL2, BTNL8, C10orf90, C11orf52, C11orf96, C17orf114, C1QTNF12, C2CD4B, C6orf118, C8orf34, C8orf82, CABCOCO1, CADM1, CALR3, CARD18, CARD6, CASP4, CASTOR2, CBY3, CCDC170, CCDC177, CCDC38, CCL3L3, CCN5,
CCNO, CD226, CD8B2, CD96, CDC20B, CDCP2, CDH2, CDH6, CDK14, CDKN2A, CDON, CDS2, CEP57, CFAP206, CFAP47, CFAP54, CFAP57, CFAP65, CFLAR, CHD3, CHRNG, CKS2, CLASP1, CLDN4, CLEC18C,
CLNK, CLPSL1, CLUL1, CNGB1, COA8, COG6, COL11A1, COL17A1, COL6A6, COX6A2, CPA4, CPLX4, CRABP2, CSF1R, CST1, CTNND1, CTXN2, CUL9, CXXC4, CYP3A4, CYP46A1, DACH1, DAP, DDX42, DEPDC4,
DERA, DIAPH3, DICER1, DLGAP4, DLGAP5, DLK1, DLX3, DLX5, DLX6, DMD, DMRT1, DNAH12, DNAI2, DOC2B, DPP10, DPP8, DRD3, DUSP1, DUSP18, EFCC1, ELOA2, ENC1, EPHA4, EPHA7, EPHB3,
EPOP, ERP27, EVPL, F11, F13A1, F13B, FAM131A, FAM20C, FAM228A, FAM229B, FANCM, FBLN1, FBLN7, FBN2, FBXW4, FCSK, FEZF1, FGF12, FGF17, FGF20, FGF8, FHIT, FJX1, FLRT2, FLRT3,
FNDC3B, FNDC5, FOXG1, FOXP1, FREM2, FRYL, FRZB, FUT3, FZD3, FZD5, FZD8, GABRA1, GAD1, GAD2, GADL1, GALNT15, GALP, GARIN1A, GAS2L1, GATA3, GCNT7, GDNF, GGACT, GHRH, GIGYF2,
GLI3, GNAS, GNRH1, GNRHR, GOLGA6L10, GP1BA, GPC3, GPRC5D, GRB7, GREB1L, GREM1, GRHL3, GRID1, GRIK2, GRK7, GSDMC, GSTO1, GUCY1A1, GXYLT1, H2BC13, H4C1, HAPLN1, HBEGF, HBM, HBZ,
HCN2, HDGF, HES1, HES4, HFE, HIC1, HIC2, HIRIP3, HLA-DOB, HMGN3, HMX1, HOMEZ, HOPX, HRH4, HS6ST3, IFIT5, IFT46, IFT70B, IGBP1, IGFBP5, IGSF3, IGSF6, IL17RD, ILDR2, INSIG2,
IQCJ, ITGA8, ITGB8, IZUMO4, JHY, KASH5, KCNA3, KCND1, KCNF1, KCNH4, KCNJ13, KCNJ3, KCNRG, KCTD21, KCTD4, KDM6B, KIAA1217, KIRREL1, KLC4, KLF6, KLHL2, KLHL9, KLK13, KPNA3, LATS1,
LCT, LEPROTL1, LGI1, LHX5, LIX1, LMO1, LOC107986837, LOC122526780, LOC124903317, LRATD1, LRRC3, LRRIQ3, LSAMP, LTB4R2, LTBP1, LY6G6D, MACROH2A1, MACROH2A2, MAGI3, MALSU1, MAML3, MAP2, MAPK10, MARF1, MATCAP1,
MATCAP2, MB, MBLAC1, MDK, MECOM, MEIS1, MEIS2, MEST, METTL24, MICU3, MLLT3, MMP24, MMP28, MN1, MPDZ, MRLN, MRPL53, MSANTD1, MSMO1, MTUS2, MUC15, MVB12B, MYBPHL, MYCBP, MYL11,
MYL4, MYO16, MYO3B, MYO5B, MYO6, MYOCD, NACA2, NAPEPLD, NAV3, NBPF10, NCAM2, NCOA5, NDRG4, NDST4, NDUFS2, NEBL, NEGR1, NETO2, NFE2, NGEF, NHERF4, NHLH2, NKAIN3, NOTCH3, NPAP1,
NPSR1, NPTN, NR2F2, NR4A2, NRCAM, NRIP1, NRSN1, NT5DC4, NT5E, NTNG1, NUDT18, OLFM3, OPTC, OR10A2, OR2T8, OR51I2, OVGP1, OVOL1, P2RX3, PADI4, PALLD, PAQR4, PAX3, PAX7, PCDH11X,
PCDH17, PCDH19, PCDH7, PCDH9, PCDHB11, PCDHGA12, PCYT1A, PDCD1LG2, PDE10A, PDGFC, PEBP4, PERP, PEX2, PFDN5, PHAF1, PITX2, PLCD4, PLCXD3, PLEKHG1, PLIN2, PLPP5, PMPCB, PRAP1, PRELID3B, PRRT1B,
PRSS22, PRTG, PRXL2A, PSD4, PSORS1C1, PTCHD4, PTGDR2, PTMS, PTPRF, PTRHD1, RAB11FIP2, RAB6A, RAI2, RALB, RARB, RASD1, RAX, RBM20, RBM24, REEP6, REP15, RETREG1, RGL1, RGMA, RGPD4,
RHOA, RINT1, RNASE1, RNF149, RNF170, RNF228, RNF24, ROR2, ROS1, RSPO3, RTEL1, RTL9, RTN4RL1, RUNDC3B, RWDD2A, RYR3, SACK1A, SAMD11, SCGB3A1, SCNN1G, SCPEP1, SDK2, SEC24B, SELENOP, SEMA3E,
SENP5, SEPTIN6, SFTA2, SGCG, SGPP2, SH2B1, SHB, SHC3, SHC4, SHISA2, SHROOM3, SIN3B, SIPA1L2, SIX3, SIX6, SLC17A6, SLC1A2, SLC20A2, SLC22A16, SLC25A29, SLC35F5, SLC35G1, SLC35G6, SLC38A6, SLC46A1,
SLC51B, SLC6A11, SLC7A11, SLIT2, SLITRK1, SMG6, SMOC1, SOX11, SOX14, SOX5, SOX7, SP8, SPAM1, SPATA4, SPATA6, SPDYE16, SPPL2A, SPTLC3, SSBP2, STAG1, STC1, SURF1, TACSTD2, TAFA2, TAGLN2,
TAS2R46, TBC1D12, TBC1D22A, TBC1D28, TBC1D9, TBX19, TBX3, TCF12, TDO2, TEAD1, TECTB, TEKT2, TERB1, TEX13B, TFAP2B, TFAP2C, TFPI, TGFBR1, TGM1, THPO, THSD1, TIGIT, TJP1, TLE4, TLR5,
TM4SF1, TMED4, TMEM106B, TMEM200C, TMEM215, TMEM240, TMEM255A, TMEM54, TMEM70, TMPRSS11F, TMPRSS12, TMTC2, TNC, TNFSF10, TNIK, TNR, TP63, TPBG, TPH1, TPM1, TPPP2, TRAF4, TRAPPC6A, TRPM3, TSGA10,
TSPAN19, TTC29, TTC3, TTLL8, TTPA, TXNDC15, UBL3, UGGT2, UGT2B7, UHRF1, UNC45A, UPK3BL2, USP3, UTS2, UXT, VAX1, VGLL1, WAS, WFDC2, WNK4, WNT16, WSCD2, WWOX, XRCC4, YY2,
ZBTB33, ZBTB7C, ZCCHC18, ZEB2, ZFAND3, ZFHX4, ZIC1, ZMYND15, ZNF25, ZNF404, ZNF428, ZNF521, ZNF708, ZNF723, ZNF780B, ZNF786, ZNF836, ZNF843, ZSCAN1

Silenced gene: RBM14
